Organism: Homo sapiens
Source: Enrichr library LINCS L1000 Chem Pert
Set type: genes differentially expressed after treatment with a drug or compound
Resource: https://clue.io/

Up-regulated or higher (39):
ACLY, ADAM17, AKR1A1, ALG8, ANKRD12, ARHGAP11A, CD81, CLN3, COPS7B, CREB3L1, DEXI, DOCK6, DTNA, EP300, EPHB2, HAVCR1, HSPA1L, IGF1R, ITGA7, KCNA3, KCND3, KLHL11, LEPR, MAP2K2, MEIS3P1,
MT1G, MTMR7, NBR1, NCR3, PDE6G, PGGT1B, PPFIBP2, PPIA, RALBP1, SLC25A13, SLC25A4, TAOK2, TM4SF1, TM9SF2

Down-regulated or lower (33):
- KLHL21 (kelch like family member 21)
- RAB27A (RAB27A, member RAS oncogene family)
- ATP9A (ATPase phospholipid transporting 9A)
- ATXN7L1 (ataxin 7 like 1)
- GABRR2 (gamma-aminobutyric acid type A receptor subunit rho2)
- IFNA2 (interferon alpha 2)
- CCL18 (C-C motif chemokine ligand 18)
- APOC4 (apolipoprotein C4)
- CD7 (CD7 molecule)
- ALDOA (aldolase, fructose-bisphosphate A)
- TM9SF3 (transmembrane 9 superfamily member 3)
- WSB1 (WD repeat and SOCS box containing 1)
- FUBP1 (far upstream element binding protein 1)
- EEF1D (eukaryotic translation elongation factor 1 delta)
- NALF2 (NALCN channel auxiliary factor 2)
- HLA-DRA (major histocompatibility complex, class II, DR alpha)
- ASH1L (ASH1 like histone lysine methyltransferase)
- C14orf93 (chromosome 14 open reading frame 93)
- ASGR2 (asialoglycoprotein receptor 2)
- EIF1AX (eukaryotic translation initiation factor 1A X-linked)
- CA14 (carbonic anhydrase 14)
- APOD (apolipoprotein D)
- ARHGAP25 (Rho GTPase activating protein 25)
- BBX (BBX high mobility group box domain containing)
- PSMA7 (proteasome 20S subunit alpha 7)
- CCND3 (cyclin D3)
- HCG4B (HLA complex group 4B)
- MAPKBP1 (mitogen-activated protein kinase binding protein 1)
- CLEC1B (C-type lectin domain family 1 member B)
- BCAT1 (branched chain amino acid transaminase 1)
- DHRS2 (dehydrogenase/reductase 2)
- GOSR1 (golgi SNAP receptor complex member 1)
- RAB11B (RAB11B, member RAS oncogene family)

Set: CPD001 MCF7 6H-trifluoperazine dihydrochloride-10.0
